Silenced gene: TRAM1L1
Species: Homo sapiens
Database: CM4AI KOLF21J CRISPRi Gene Perturbation Atlas, Harmonizome

Up-regulated genes (225):
H4C15, ARR3, CENPA, PGR, SGPL1, NPIPA3, NREP, XKR9, PLEK2, KLHL42, SLC25A52, EP300, CCDC92B, ROPN1L, STAP1, ZSCAN4, OR56B2, SCAND3, ENDOU, CTSW, SCRT2, MUC20, BORCS8, SAV1, CRTAM,
INKA2, CFHR3, PTPRQ, TIPE2, MBOAT4, HAUS3, KLF4, GPR84, CERS3, KRT15, LAMB4, SLITRK1, AQP8, AHCTF1, HSD3B2, APOBEC1, HERC6, GPX4, BDKRB2, GPD1, ZNF366, CNTFR, RNF212, NIPAL4, TRAF3,
TAOK1, TIGIT, RSBN1, IL12A, CLEC6A, PRR20G, GOLGA8R, PALM, WFDC13, MPP4, GALNTL5, DIRAS3, ZBTB11, CCDC174, SMIM28, SOX1, TMEM150B, NCKAP1L, TAS2R42, FGF17, RNF228, TBX1, WFDC10A, MUC17, VKORC1L1,
FAM240A, ADGRA1, CD79A, ZNF831, ACER1, ERI1, CCDC68, TYR, YJEFN3, DMBX1, MAGEA2B, IL10RA, CLXN, SLC17A3, PRKG2, DUSP3, LOC107986768, KCNK9, FAM9B, RNASE6, TMEM54, RUNX1, SOX18, TP53I3, OR52E8,
ENTPD3, ACBD3, CHI3L2, ADAM15, UFC1, TDO2, DDX43, SPATA31A6, SLC6A17, CYP2A6, PNMA1, OR2L5, IFT25, SELENOH, MAP3K7CL, OR2A2, GSTT2, TSPO2, FAM228A, SOST, GMFG, MEIOSIN, DNAAF9, OR51A7, TMPRSS12,
PRODH2, CD226, TOLLIP, ALS2, GAB2, OASL, TAS2R46, CIMIP2C, GRIP2, KCNH3, UBXN10, CPT1A, GATA3, TP53BP2, ATP6V0A1, PRDM8, KCNA4, PCDHGA3, ROPN1B, CRYBA1, LGALS2, CELF3, LRRIQ4, UCP3, KCNG4,
SPMIP3, ADH4, ERFL, SH2D1A, GJA3, CKM, IL36R, CD28, NR2F2, VWA3A, TBC1D13, TAF9B, LDHD, ZKSCAN5, IRF5, SLC6A12, DNAJC5B, KLK3, DMRTC1B, CCDC50, EN1, ANAPC2, MAGED4, ATP6V0D2, ADH1B,
MPIG6B, CABCOCO1, FFAR2, ZNF593OS, TGM6, CD27, TMED2, FMR1NB, RLBP1, LMO1, MAMDC4, F5, AUH, SPRR1B, RCC1, AANAT, SLC7A4, SLC28A1, PGLYRP3, TAS2R30, AKR1C8, RIPK1, GLYAT, NEUROG2, KLK1,
ADAM29, PLPP4, PPP5C, IYD, PKD2L1, CFAP47, GMNC, ITIH6, COLEC10, RNF182, SULT1E1, PAX6, MRPL33, RNF217, CIDEA, ELF4, FETUB, FBXL3, DDI1, BPIFC, CSNK2B, PGAM1, CACNG3, KLF1, C1orf105
